# PFAS

Organism: Homo sapiens
Source: Harmonizome dataset CM4AI KOLF21J CRISPRi Gene Perturbation Atlas
Set type: gene perturbation
Association: gene-gene perturbation associations by differential expression of gene A following perturbation of gene B
Measurement: gene expression by RNA-seq

phosphoribosylformylglycinamidine synthase. Purines are necessary for many cellular processes, including DNA replication, transcription, and energy metabolism. Ten enzymatic steps are required to synthesize inosine monophosphate (IMP) in the de novo pathway of purine biosynthesis. The enzyme encoded by this gene catalyzes the fourth step of IMP biosynthesis. [provided by RefSeq, Jul 2008] (NCBI Entrez Gene Database, 5198)

Increased expression (221):
SIX2 CCNB3 OR2AG1 PPTC7 BATF GABRA4 LBP DIRAS3 TNIP3 CA1 RIMBP2 OSGIN1 NYAP2 USP29 NPPB TXNDC8 NXPH4 TRIM15 CRB1 CD160 MGAM2 SLC9C2 GCKR NMUR2 SERTM1
ARSH TLDC2 TECTB CCDC87 VPREB3 SPINT4 TGM7 SPACA4 ACY3 HAS1 LRRC10B TNS4 OCM2 CRX F9 BFSP2 OR2B6 LGALS4 ALLC TPBGL CIMIP4 ACSL5 DOK7 CD70 GATA2
CSAG1 UGT2A1 LTB PRG4 METTL1 TRIM31 ANO3 EXOC1L SMIM43 CPHXL NSG2 TMEM275 GBP3 ALX4 OR9G4 SPRR2A VCX3B SAA2 PTTG2 OR2A1 CYP26C1 FAM153A TBX22 ZNF98 WEE2
NTRK2 FER1L6 ATP13A4 TEX101 NOP10 C1QTNF9 IAPP BHLHA9 TLR4 CYP3A4 ULBP1 SCN10A PEX12 CFHR3 SLC4A1 GCOM1 TCAP DEFB107B SYNE3 EHF EFCAB3 CYP2D6 LCNL1 EDN3 OR56A3
NMBR GRIN1 NOG TSPAN19 DRC1 TMEM132E CCL25 SOSTDC1 SCML4 KLK7 EMILIN1 ARL13A ANKRD55 VAV1 ANKS4B PRTN3 C8G CGB7 COX6A2 PSKH2 DAW1 APOC2 SH2D4B CD5L KCNF1
BPIFB1 CCL27 ZP2 SMYD1 FCN3 PRSS54 ACTR3C LAMP3 USP32 AQP10 SUN5 MT1M POTEJ CMPK2 ADGRF5 CD8A ERMN FNDC8 TFAP2A PRSS50 MOS THEM5 POU3F3 MB CABP5
WFIKKN2 CFI FOXP3 KASH5 EIF3H MZT2B CNTN3 TMEM192 ZSWIM4 ALG3 SELENOW MYOZ3 ZSCAN20 CEBPG PYCARD WNT5A CDIP1 CSNK1A1 PRORP FBXO46 POLA2 BTNL2 RLIG1 NDUFA6 RPS28
DET1 FAM110D PTPN7 TMPRSS11F RMDN2 ENPP4 ECH1 IL17RD PROSER3 SEM1 UBE2D3 HES1 LRRC26 DCTN6 RRP12 IRAG1 ABT1 PRUNE2 ZNF608 UCHL3 MYBPC1 TOMM34 SET GORASP2 SLC25A27
RPS10 C2orf69 LPCAT1 RPS21 BPGM NSMCE4A PGP TMLHE SF3B3 TCEAL9 RMP64 SETDB1 WWTR1 VWDE TMEM35B BEX1 DHRS4L2 NPC2 MRPS35 BORCS7 COQ8B

Decreased expression (89):
SPMIP3, HGF, SERPINE3, SHISA7, DPPA3, MAGED4, IGFBP6, CORO6, ADH6, GID8, KISS1R, SPON2, SLC22A4, SEZ6, CARD14, WSCD2, JHY, TERB1, CFAP119, YIPF7, TAF9B, TREX2, SLC22A1, CSF1, TLR3,
CATSPER4, SLC25A13, C1orf87, WAS, ETNPPL, KMO, APOB, CERKL, GFI1B, TMEM86B, CEL, IL40, KCTD4, VWC2, GGN, BAIAP3, PPAT, ZNF418, CCM2, PPP2R5C, E2F2, ZNF350, PJA2, ANO9, GLYCTK,
B4GAT1, SMAD4, ASPNAT, PSMC1, FNDC11, LDHD, FAM186B, NOS2, ADSS1, ADAM10, METTL15, KDR, NCBP3, TOP1, NOL6, ISYNA1, CSTF3, BMP2, PRKCE, CYTH2, ZMYM1, RIPOR2, DHDDS, ELP2, DPY30,
WIPI1, NIPAL1, CYP3A5, PPP1R2, ANTKMT, KIF1C, ACADS, APOOL, ATXN2, WNK2, ZMAT3, GRK4, TIMM23B, SERPINB9
